AARS2
Homo sapiens, CM4AI KOLF21J CRISPRi Gene Perturbation Atlas, Harmonizome

Up-regulated genes (259):
SMIM38, WDR72, GATA5, PITX3, OR51M1, ANGPTL3, GPR52, HSD11B1, CTRC, C1QL3, SLCO2B1, TAP1, RAD51AP2, PATE2, AVPR2, ISM2, SLC4A10, HKDC1, TREML2, ZDHHC4, ROPN1L, RPL23A, DNHD1, ADGRG1, TCEA3,
KPNA6, ZNF418, PPME1, SULT1A4, C6orf58, MAG, CFAP126, SERPINA11, C8orf48, KRTAP10-5, ZFP28, ACTN3, CRHBP, TAGLN, PRCD, EDN3, ANKS4B, ALDH3B2, CLEC16A, TMEM61, ZNF644, OR2AT4, CPA4, NDRG1, DEPP1,
RNF180, SDR9C7, IMMP2L, LGALS4, VN1R1, OVOL3, SPMIP9, RPL30, RPS27A, SPMAP1, PSORS1C1, PTGES2, MT1E, DMBX1, MKRN3, FASTKD1, CLTA, SLC25A41, ZNF831, MRPS23, RPS16, PTCRA, TRIM16, DERL3, TFAP2A,
ANKRD62, PFDN2, PCDHB6, TRIM15, GJA10, CD84, P2RY2, C1QTNF8, TAS2R13, FAM240A, SPINK4, GPRC6A, GLOD5, BLNK, FBXO47, SCRT2, KCNA1, MGST2, CLEC4M, ZBED11, TUBA1A, MEIOSIN, MUCL3, TRIM68, TAS1R1,
ZNF84, TMEM132C, SPDYC, RPS28, KLHL31, SIX3, PTK6, OOSP4A, RPS4X, NAGLU, S100P, RGS4, TRAT1, SPATA31G1, C2orf72, TMEM225, SORBS1, RPL3, HAO2, OC90, PPP1R3C, RPA1, NTNG1, ITK, TCEAL7,
SLC2A7, TUBA3E, CASQ1, SPRED3, PLGLB1, ANKRD30BL, OR8D4, EFCAB11, FNDC1, FTL, KCNF1, HHEX, SOX1, CHRFAM7A, OR52N4, GAL, DPRX, NDST4, ETV7, GNB1, EEF1A1, ANGPTL8, FGF21, LRRC46, ZNF19,
CNTF, PSAT1, CPN2, FBXO40, TUBB2B, EIF1B, SPDEF, ELOVL3, SRSF9, SP7, CST7, CFHR3, YPEL4, C1orf162, HIC1, MS4A13, SERPINA10, HSD17B13, FXYD3, PRSS21, SLC6A12, FAM163A, TECTB, MEP1B, NPIPB9,
C8orf90, PROX2, TLDC2, IP6K3, CHRDL2, ERAP2, RPL12, CSTPP1, ANXA8, TSPAN1, LCN1, CYP3A43, SPATA22, EPPIN, TCP11, HAS1, ALX4, TMEM132D, SLC9A2, WAS, GJD2, GBA3, AKR1B10, HSPA1L, RTL8A,
PRAG1, IGFL4, AMER2, LTB, MYCT1, GP1BB, DYTN, SDR16C5, PIGM, STAB1, SLC6A2, MAST4, ATP1B1, SLC39A5, GOLGA6B, RPLP1, PDZD9, SLC22A7, PCDHGB3, ACAT2, SPAAR, RPS18, WDR87, RPL5, PRDX1,
CD3D, BIRC7, ATP5PO, ORM2, CAP2, TAS2R10, RPL39, CHTF8, CD3G, SANBR, CRTAM, HRCT1, CRX, RPSA, CX3CL1, RASD1, FPR1, PCDH20, CKAP2L, ACTG1, C16orf96, LRIT3, ASB9, MRGBP, CLDN16,
EML5, CYP26C1, CYSRT1, OOSP1, OR2T8, TEX35, MITF, SPRR1B, C1QL2
